Organism: Homo sapiens
Source: Harmonizome dataset Tahoe Therapeutics Tahoe 100M Perturbation Atlas
Set type: drug perturbation
Association: gene-drug perturbation associations by differential expression of gene following drug perturbation
Measurement: gene expression by RNA-seq

Increased expression (100):
EGFR, SOD2, CEMIP, ASPH, THSD4, NAMPT, FAM13A, PGK1, LAMC2, ELL2, FNDC3B, TOP1, MACF1, SLTM, MYH9, ENO1, ERRFI1, PPP6R3, GRAMD1B, HSPA5, KCNMA1, PUM2, GRB10, NGLY1, ERO1A,
APP, ATP13A3, PTPRM, GPC6, KDM6A, PTK2, AKAP13, GBE1, NCKAP1, CAPZA2, GSK3B, BCAR3, CEACAM6, HSPA8, ANXA5, RUNX1, CANX, HELZ, HIVEP2, PTPRJ, HOOK2, DYRK1A, SAMD4A, SMAD3, SPAG9,
SEMA4B, DYNC1H1, KANSL1, CYP24A1, NPAS2, MYOF, RASA2, FHIP1A, ANKRD11, ARRDC3, UVRAG, TSC22D2, ADAM9, PTPN12, PPP2R2A, RNF145, MED13L, KMT2E, ADAM17, DTNA, CAMTA1, HUWE1, MAP4K4, HECTD1, UBR5,
STC1, NDUFV2, ZMYM2, EEF1A1, BZW1, NRIP1, HNRNPU, HNRNPA2B1, UBC, SMURF1, UBE2D3, SIPA1L1, TAS2R14, ZNF638, KDM3A, MSN, ARHGAP21, PITPNC1, PPFIBP1, PDIA6, SUMF1, CTNNA1, ETS1, UBE2E2, RPL4

Decreased expression (100):
GAPDH, GPRC5A, TMSB10, EGR1, FTL, NDRG1, MT2A, FTH1, PKM, RPL35A, AKR1C1, PHLDA1, RPLP1, TPT1, GCLC, CD55, NSUN6, RPS3, NABP1, P4HB, CST3, ELF3, NR4A2, RNF213, BLZF1,
CAV1, MKNK2, CCNL1, RPS8, S100A10, RPL37A, NFKBIA, EIF1, RPS6, RPS25, RPL31, RPL30, RPS27, SLCO4A1, EMP1, BRD2, RPS12, HMGA1, NR4A1, SON, LOC102724023, AGR2, B2M, RPS14, GUK1,
RPS29, TMEM165, JUP, IFI6, RPS24, RPL17-C18orf32, HLA-B, RPLP2, RPL34, SLC38A1, TMTC2, RPS19, AREG, ID1, RPL36, SEC61G, RPS17, NR4A3, RPL8, ECD, ARL5B, RNASEH2A, BTG1, S100A9, S100A6,
PER2, IGFBP3, FOSB, RPL5, S100P, SLC25A37, CDK2AP2, VMP1, HELZ2, EZR, NCOA7, ARIH1, AKAP9, CPE, IER3, KMT2D, SYAP1, RPL19, ARF4, RPL12, FOSL1, MAP1LC3B, RPL28, MT1X, LRP1B

Gene set: Penfluridol_NCI-H1573
Penfluridol perturbation in NCI-H1573 cell line (Tahoe Therapeutics)
